Set: CPC017 HT29 6H-taxol-10.0
Species: Homo sapiens
Database: Enrichr library LINCS L1000 Chem Pert
Set type: genes differentially expressed after treatment with a drug or compound
Resource: https://clue.io/

Up-regulated or higher (9):
- ATP2B4 (ATPase plasma membrane Ca2+ transporting 4)
- C5 (complement C5)
- CDV3 (CDV3 homolog)
- CIB2 (calcium and integrin binding family member 2)
- DSG2 (desmoglein 2)
- ELOC (elongin C)
- IFNA2 (interferon alpha 2)
- NOTCH1 (notch receptor 1)
- WDR26 (WD repeat domain 26)

Down-regulated or lower (14):
- PHKA1 (phosphorylase kinase regulatory subunit alpha 1)
- SYNRG (synergin gamma)
- BRD3OS (BRD3 opposite strand)
- TOX4 (TOX high mobility group box family member 4)
- AURKA (aurora kinase A)
- SPEN (spen family transcriptional repressor)
- NPAS2 (neuronal PAS domain protein 2)
- MLEC (malectin)
- PMP22 (peripheral myelin protein 22)
- TAF6 (TATA-box binding protein associated factor 6)
- PREPL (prolyl endopeptidase like)
- DNASE1L2 (deoxyribonuclease 1 like 2)
- NPBWR2 (neuropeptides B and W receptor 2)
- ZNF821 (zinc finger protein 821)
